Set: CRCGN015_MCF10A.WT.HP_24H:O22
Species: Homo sapiens
Database: Harmonizome dataset Carcinogenome Chemical Perturbation Carcinogenicity Signatures
Description: acetamide 105.01 um perturbation at 24 h in MCF10A.WT.HP (Carcinogenome)
Set type: small molecule perturbation
Association: gene-small molecule perturbation associations by differential expression of gene following small molecule perturbation
Measurement: gene expression by L1000 assay

Increased expression (33):
CNPY3, ADGRE5, PPARG, SLC37A4, RELB, STK10, GPER1, TIAM1, CASP7, HBA1, RIDA, ANKRD49, WFS1, SDHD, ZFAND1, HBB, VAV3, ASDURF, PEX2, TXNL4B, HSPA14, PGCKA1, MTMR6, ASB7, CRYZ,
TMEM126B, RPP38, MTERF3, GABRA1, HEMK2, DENND2D, RLIG1, ATG5

Decreased expression (30):
TM9SF3, BASP1, STXBP2, HMG20B, DSG2, TXLNA, MAP4K4, PCNA, IARS2, PANK2, TAC4, ARID4B, TUBA4A, ISOC1, MSN, DDRGK1, PFN1, TUBB4B, SQSTM1, G3BP1, NUDC, CCDC22, UBA1, VDAC1, TKT,
PNPLA6, CHD8, ASCC2, KEAP1, CBR3
